# Ciclopirox_MIA PaCa-2

Organism: Homo sapiens
Source: Harmonizome dataset Tahoe Therapeutics Tahoe 100M Perturbation Atlas
Set type: drug perturbation
Association: gene-drug perturbation associations by differential expression of gene following drug perturbation
Measurement: gene expression by RNA-seq

Ciclopirox perturbation in MIA PaCa-2 cell line (Tahoe Therapeutics)

Increased expression (100):
GAPDH, MT2A, CAPRIN2, BCAR3, ERRFI1, GPRC5A, ITGB1, TXNRD1, SLC4A7, WWTR1, TM4SF1, MACF1, PSD3, KMT2E, PTPN12, GPAT3, RAB27B, UBC, TFPI, VMP1, MT1E, AREG, RPL23, S100A6, DST,
PYGL, IGF2BP3, TMEM41B, SLC20A1, RPL36A, MYH9, KTN1, TSC22D1, ANGPTL4, RPS12, HMGA1, RPL17-C18orf32, HIVEP3, EMP1, RAPH1, USP12, ATP2B4, TPT1, PHLDA1, RTN4, F2R, MT1X, MSN, TNFRSF6B, ADAM17,
DNTTIP1, SPRED2, CAPN2, UAP1, UBE2E3, EEF1A1, ERCC1, RPL37, SFPQ, PTP4A2, HNRNPA2B1, RB1CC1, EREG, ZFAND3, CSNK1A1, MCL1, ACTN1, RPS23, SMURF1, DNER, SVIL, ANTXR2, SREK1, RPL36, CDCP1,
RTTN, RPS17, TRIP12, RPS10, RPL28, SOD2, DNAJB6, DENND5A, PYGB, IL6ST, RERE, CFLAR, SERPINA3, NT5E, DDAH1, RAP2B, RPS7, SOCS6, PABPN1, EIF5, YAP1, RPL31, SP3, RPL11, ITPR3

Decreased expression (100):
- PTMA (prothymosin alpha)
- TP63 (tumor protein p63)
- VIM (vimentin)
- CD44 (CD44 molecule (IN blood group))
- DLG1 (discs large MAGUK scaffold protein 1)
- HSP90B1 (heat shock protein 90 beta family member 1)
- TMSB10 (thymosin beta 10)
- HLA-B (major histocompatibility complex, class I, B)
- EHBP1 (EH domain binding protein 1)
- SEMA3C (semaphorin 3C)
- CADM2 (cell adhesion molecule 2)
- SP100 (SP100 nuclear body protein)
- RPL35A (ribosomal protein L35a)
- RAB7A (RAB7A, member RAS oncogene family)
- IFIH1 (interferon induced with helicase C domain 1)
- TMSB4X (thymosin beta 4 X-linked)
- PARP14 (poly(ADP-ribose) polymerase family member 14)
- RIGI (RNA sensor RIG-I)
- RNF213 (ring finger protein 213)
- EPHA4 (EPH receptor A4)
- ZC3HAV1 (zinc finger CCCH-type containing, antiviral 1)
- SEMA3A (semaphorin 3A)
- HSPA5 (heat shock protein family A (Hsp70) member 5)
- GBE1 (1,4-alpha-glucan branching enzyme 1)
- ERO1A (endoplasmic reticulum oxidoreductase 1 alpha)
- SCD (stearoyl-CoA desaturase)
- SLC25A36 (solute carrier family 25 member 36)
- POTEF (POTE ankyrin domain family member F)
- HSP90AA1 (heat shock protein 90 alpha family class A member 1)
- TMEM123 (transmembrane protein 123)
- CANX (calnexin)
- KDM3A (lysine demethylase 3A)
- TNS3 (tensin 3)
- PTPRF (protein tyrosine phosphatase receptor type F)
- SMCHD1 (structural maintenance of chromosomes flexible hinge domain containing 1)
- SRGAP1 (SLIT-ROBO Rho GTPase activating protein 1)
- P4HA1 (prolyl 4-hydroxylase subunit alpha 1)
- TANC2 (tetratricopeptide repeat, ankyrin repeat and coiled-coil containing 2)
- CAVIN1 (caveolae associated protein 1)
- GNAS (GNAS complex locus)
- LMAN1 (lectin, mannose binding 1)
- KPNB1 (karyopherin subunit beta 1)
- GLG1 (golgi glycoprotein 1)
- FAF1 (Fas associated factor 1)
- YBX1 (Y-box binding protein 1)
- NUCKS1 (nuclear casein kinase and cyclin dependent kinase substrate 1)
- ZDHHC14 (zDHHC palmitoyltransferase 14)
- CFAP299 (cilia and flagella associated protein 299)
- ENO1 (enolase 1)
- NR2F1 (nuclear receptor subfamily 2 group F member 1)
- HMGB1 (high mobility group box 1)
- ALDH7A1 (aldehyde dehydrogenase 7 family member A1)
- ESYT2 (extended synaptotagmin 2)
- WDR45B (WD repeat domain 45B)
- VDAC1 (voltage dependent anion channel 1)
- DDX60L (DExD/H-box 60 like)
- CENPF (centromere protein F)
- PRRC2B (proline rich coiled-coil 2B)
- LARS1 (leucyl-tRNA synthetase 1)
- EIF2AK2 (eukaryotic translation initiation factor 2 alpha kinase 2)
- DEK (DEK proto-oncogene)
- CUX1 (cut like homeobox 1)
- ERC2 (ELKS/RAB6-interacting/CAST family member 2)
- TAS2R14 (taste 2 receptor member 14)
- RPS24 (ribosomal protein S24)
- MAP4 (microtubule associated protein 4)
- SEPTIN7 (septin 7)
- NDRG1 (N-myc downstream regulated 1)
- IARS1 (isoleucyl-tRNA synthetase 1)
- GNPDA1 (glucosamine-6-phosphate deaminase 1)
- TIMP2 (TIMP metallopeptidase inhibitor 2)
- SPATS2L (spermatogenesis associated serine rich 2 like)
- KMT2A (lysine methyltransferase 2A)
- PTPRJ (protein tyrosine phosphatase receptor type J)
- PDIA3 (protein disulfide isomerase family A member 3)
- TTC28 (tetratricopeptide repeat domain 28)
- BIRC6 (baculoviral IAP repeat containing 6)
- APP (amyloid beta precursor protein)
- EIF2AK1 (eukaryotic translation initiation factor 2 alpha kinase 1)
- PPP2R2A (protein phosphatase 2 regulatory subunit Balpha)
- TOP2A (DNA topoisomerase II alpha)
- ANKHD1 (ankyrin repeat and KH domain containing 1)
- ANKIB1 (ankyrin repeat and IBR domain containing 1)
- MYOF (myoferlin)
- MATR3 (matrin 3)
- HSP90AB1 (heat shock protein 90 alpha family class B member 1)
- TUBB (tubulin beta class I)
- FTH1 (ferritin heavy chain 1)
- XAF1 (XIAP associated factor 1)
- COL5A2 (collagen type V alpha 2 chain)
- RTN3 (reticulon 3)
- WASF2 (WASP family member 2)
- FCHSD2 (FCH and double SH3 domains 2)
- ASH1L (ASH1 like histone lysine methyltransferase)
- PFKFB4 (6-phosphofructo-2-kinase/fructose-2,6-biphosphatase 4)
- RASSF8 (Ras association domain family member 8)
- WSB1 (WD repeat and SOCS box containing 1)
- MKI67 (marker of proliferation Ki-67)
- AHNAK (AHNAK nucleoprotein)
- PLSCR1 (phospholipid scramblase 1)
